Set: Phenytoin (sodium)_C-33 A
Species: Homo sapiens
Database: Harmonizome dataset Tahoe Therapeutics Tahoe 100M Perturbation Atlas
Description: Phenytoin (sodium) perturbation in C-33 A cell line (Tahoe Therapeutics)
Set type: drug perturbation
Association: gene-drug perturbation associations by differential expression of gene following drug perturbation
Measurement: gene expression by RNA-seq

Increased expression (100):
ZNF608, USP9X, ARID2, DST, CABIN1, SMYD3, EGLN1, NR4A3, ERO1A, UBR5, ATRN, PIAS2, NUP58, ADGRG6, KMT2C, ZNF292, BTAF1, NGLY1, AGAP1, KDM3A, JMJD1C, ATP11A, RBPJ, HELZ, WAC,
EEF1A1, SLC2A3, COL5A2, MED13L, GBE1, DYRK1A, AUTS2, PDK3, ZNF638, NFIA, STAT1, FOXO3, KDM6A, TTC28, ADNP, PTK2, BIRC6, KDM2A, CHSY1, PRKRIP1, USP3, RAPGEF2, GSK3B, VCL, UBE2D3,
PARD3, KIAA1958, MAP3K2, PFKFB3, DENND5A, SUN1, RLF, MLLT10, KDM1A, IGF2BP3, PHIP, VMP1, ZFAND3, TENT4A, PHF21A, SPRED2, INSIG2, SMAP1, SPRED1, ZEB1, CDC73, SRPK2, PAFAH1B1, NEDD4L, WDPCP,
YWHAZ, QKI, TBK1, RTN4, SLC6A6, JAM3, DDX3X, CHD7, GNPDA1, PTBP2, PLEKHB2, ARFGEF3, EXOC6B, DIDO1, ELOVL5, RBM33, TM9SF3, RPL3, BBX, YEATS2, PRRC2A, ELF2, AGTPBP1, SPTAN1, ATXN7

Decreased expression (100):
HSP90AA1, PTMA, TMSB10, RPL11, HSP90B1, RPL34, RPL37A, RPS8, RPS6, RPL12, ACTG1, CTNNA3, RPL35A, RPL23, ERBB4, RPLP1, RPL26, KTN1, RPS19, RPS3, RPS21, TENM3, IMMP2L, RPL36, RPS13,
RPS12, HSPA5, RPS27A, GAPDH, RPL18, SLIT2, EIF4G3, RPL9, SOX4, RPL35, RPLP2, RPL17-C18orf32, RPL5, TPT1, RBM25, IFI6, EIF1, HSPD1, RPL13A, RPL31, BNC2, SCD, RPL19, RPS17, RPL7,
RPS5, CANX, EIF5B, RACK1, FTL, GNAS, CADM2, NPAS3, RPS27, S100A9, PSMA7, RPS14, TOM1L2, PABPN1, RPS28, MYL12A, RPS24, NRG1, DEK, RPS29, RPL38, PRICKLE1, RPL28, CTNNA2, RPS16,
ITSN1, RPS25, HSP90AB1, TPM4, SERBP1, HNRNPH1, NT5C2, PFN1, CALR, B2M, LUC7L3, HLA-B, EIF3A, RPL37, GOLGA4, PA2G4, SOX2, ZMYM4, RPL36A, RPL32, DCAF7, TAF15, WSB1, CDH18, LARS1
